Organism: Homo sapiens
Source: Enrichr library RummaGEO DrugPerturbations 2025 (part 2 of 2)
Set type: genes differentially expressed after treatment with a drug or compound
Resource: https://rummageo.com/

Down-regulated or lower, continued:
GJC2, C11orf68, NUDT22, SPOP, HOXA5, HNRNPF, RTL6, ABCA7, ASH1L, RPS6KA6, LGALS1, MOXD1, EFNB1, NDUFB5, SAMD11, PECR, CDK2AP1, MPPED2, ACP2, SP4, USP49, APOH, HS3ST3B1, EEPD1, ENPP2,
CCL15, ITGB4, ADAM8, ELP5, HSD17B8, DPP4, KDM5A, ATXN10, INTS7, PHF14, RBBP4, UXS1, PSMA7, CLDN11, STAT3, TRIM47, SLC29A4, RNF217, PIGC, CALM2, RFX7, CLN3, ZBED6, TOMM20, TFEB,
SMIM44, AP5Z1, FZD5, RNF103-CHMP3, DACH2, PSMA6, PRMT6, TUBB, ITPR3, AGTR1, IGDCC3, NHSL3, RELA, EDIL3, RASGRF2, TOX3, RNF5, SQOR, PCDHB16, SEC62, LRP12, CASTOR2, N4BP2, PSMD4, MACF1,
FADD, ASPH, ORAI3, TRIM44, TMPRSS2, PLPPR2, TOR1AIP1, MPZL3, VEPH1, TMED4, GPC1, SMIM32, VARS1, TLK2, UQCC2, UBD, ZNF281, CCZ1B, BIVM, TCF19, CLPTM1L, FUT9, SPIN4, ZNF354C, ZFAND3,
NGEF, FOXK1, NSUN7, SRCIN1, CSNK2B, DAXX, SPART, NTN1, ANO9, ZXDB, CBX3, FRY, TMED10, ZMYM3, IRF2BP1, COMMD9, ZNF511-PRAP1, ZNF764, SCRN1, ZC3H11A, HOMER2, ODR4, OCA2, CHGA, SLC6A12,
APBA2, GUF1, NDUFS6, ARL8B, TMC6, MYH10, NT5C3A, NXPE3, MEIS2, SPAM1, DKK1, SSTR2, ADCY1, TRIM41, NUDCD3, CD2BP2, IKBKE, IPO5, CHAMP1, PRKAR1A, NUDT14, STON1, TIMM13, ZNF268, MYB,
WEE1, DCK, DUSP8, PIK3R1, ADAMTS9, SLX1A, FANCC, KIRREL1, CYFIP2, ZBTB7A, FBXL7, HSD3B7, NF1, MSN, NOTUM, SKIC2, NOVA1, TRIM21, CARMIL1, LNX1, OCLN, CENPF, RPS10-NUDT3, TRAM1L1, EGFL7,
NT5DC2, ACTR2, AVEN, SUN1, PRKCZ, FAM117B, MAP9, CDK12, HNRNPC, PALM, MAN2B1, GOLPH3, UPF3A, NDST1, SOX18, SACK1B, MAZ, TPD52L1, TPMT, GPR137, LSM5, MRPL36, EHMT2, PPP4C, TMEM238,
MIA3, SYNPO2, ZDHHC4, ESRRG, FAM111A, PRSS16, CXCL12, FANCF, THUMPD1, CDC42EP1, COL19A1, EIF3F, SCML1, HID1, SPINT1, ATP11C, H1-0, VEZT, SULT1A2, PRAG1, ZNF687, FKBP8, GPR143, PSMD13, CDK19,
AP2A2, MAGED2, ZKSCAN8, PDIA3, ABHD2, RNF115, ATXN7L3B, PPARGC1A, ADGRL3, MYDGF, CTSA, RNF138, RELL1, NIPSNAP3A, GUCY1B1, SOBP, SPMIP4, BLVRA, CHST14, ZNF512B, SPON2, TMEM170B, PPP1R3B, PDCD10, RSBN1L,
GNAI1, VWDE, ABCA3, SPOCK2, SERPINB1, UBE2R2, POLR2B, RBBP6, SLC2A2, RHOG, NMRAL1, PDGFC, F5, KLHL24, MAP3K11, MDM4, PNN, NRM, PISD, TPCN2, LCA5, SGTA, FAM110C, DAB2, STK17A,
TXNIP, SPECC1, RASEF, N4BP2L1, COMMD8, NR0B2, PLA2G4C, DYRK1B, PPP1R18, ARHGEF16, TOP2B, SNRPN, RCL1, AMZ1, GRN, TRIM50, SOAT1, DIP2A, PIDD1, ZNF184, PFKFB2, RALGPS2, LIAT1, PHLDB1, EVC,
PPP1R11, HSD11B2, OBSL1, TPR, OGDH, ART4, RNASE1, IRF7, RBM4, BRD2, HOXA7, ANKS1A, TGOLN2, BSPRY, PDCD4, EDNRB, RAP2A, PDE9A, BTN3A1, RDH10, BRD10, HSBP1L1, SNRPE, JUP, IGF2,
NR3C2, EPS8L1, ATP9A, COL9A3, TOM1L1, ARHGAP8, PRG2, MBTD1, MADD, GTPBP2, DSG2, TAF15, ADGRG5, C1QTNF1, TTC39C, KCNC3, CYFIP1, PSD3, RNPEPL1, ANKRD17, CDKN1C, SLTM, AVL9, ICAM1, SEL1L3,
CTSD, NFKBIL1, HLA-A, GJB1, SCARF2, UBC, POGK, SLC6A15, PIEZO2, USP25, CXADR, PATZ1, ELF3, TRAPPC8, BRSK2, ARFGAP2, STK33, NUCKS1, CXCL10, PEPD, ZNF483, ZBTB38, CARD16, VKORC1, MAOA,
ERBB4, HS6ST2, SSRP1, LOXL4, TMEM41B, ABR, SLC6A14, JAG2, NAT10, CBX2, IFTAP, PCID2, TADA1, SRSF3, KBTBD4, EP300, SYNC, DIAPH2, PAQR8, MAMLD1, GLMP, CACNA1H, FBXO3, CELSR2, CBX1,
UBAC2, ICA1, APOB, HSPB1, ZNF853, AGXT, TIPE1, TOM1, CTDSP1, CLIC1, ZIC1, DBNL, RAB17, ERCC5, ERC2, PGAP2, PROX1, ZSCAN18, EPCAM, PRSS12, MAPK6, KHSRP, CAPN2, ZNF664, COXFA4,
SGK1, CFAP97, PTPRM, ZNF503, PTGER2, ARHGAP4, ATP11A, PURB, TRNP1, LGALS3BP, WSCD1, STK38, APOA2, TET2, PRDX5, PHYHIPL, PLEKHO1, BTN3A2, CLTC, SEMA3C, CAPRIN1, PLEKHH2, NPC1L1, LINGO1, TMEM9B,
SUSD6, MPHOSPH9, FOXA1, USP22, ADAMTS19, SALL2, RANGAP1, MEIOB, PPIL1, SRD5A3, EML3, ZNF629, LMBRD1, STIP1, ISL1, SLC30A9, ANP32E, AGRN, POLR1A, GIPC2, CDH10, CAMSAP3, ETV1, PTGER4, GOLPH3L,
HYPK, CYB5R3, NUDT4, RTN3, RAB34, TMC4, H3-3B, MED13, TSPAN13, ZXDA, NUP42, PSIP1, JARID2, WDFY1, JAM2, TRIM26, SGK3, CHAF1B, MYH14, MLF1, RRM1, TSPYL1, FIBP, IGF2R, S100A14,
SCUBE3, CAV2, PEBP1, DNAJC4, METRN, TM4SF4, PPP6R3, HAPSTR1, NRXN3, VAV3, NEDD4L, NEDD9, HSD17B12, RBBP5, PRKAR1B, METTL13, GUSB, NTAN1, BACE1, QPRT, DROSHA, COMMD2, SLC4A4, ATOSA, ULK3,
NUP160, CDC42SE1, FARP1, B3GNT9, TSG101, MAL2, RASSF9, TINAGL1, ACOX1, CTNND1, OTUB1, TMCO1, THEM6, GIPC1, ARHGEF10L, PPP1R26, UBE2K, ADGRG1, HPN, EDEM3, PPL, HOXA1, PNKD, AMDHD1, ZNF605,
SLC40A1, PIP5K1A, NXN, OGFRL1, ERICH5, CDC42BPG, RIC8A, ZNF195, MTCH1, YPEL3, MAGED4, F7, NNT, CRB3, TTC38, ARPC2, APBB2, SLC37A1, KIF14, HLA-B, CRACD, NOTCH2NLB, IGFBP3, KCTD20, KLF6,
ZPLD1, REPIN1, EPHA1, DNMT1, TAF11, RGPD5, ARL2, PLIN2, MLLT1, GLCCI1, SLC12A7, TMEM248, WBP1, GRB7, TFDP1, SLC15A1, MRAS, TOX, CER1, DCAF12, BOLA1, MDM2, UGT2A3, ARL4A, KYAT3,
MLLT6, SHB, SNX18, TMEM106B, ZBTB12, GK, POLA2, PTPN14, VPS41, KDM5B, SHC2, KLF3, C1GALT1, PPT1, CRIP2, IRS2, STIM1, SLC12A2, SMARCA4, NCOR2, C3, SPG21, PRR18, NFE2L1, MANEAL,
GRTP1, HLCS, FZD8, ARPC5, LBR, CHIC1, ATP5PF, URGCP, ZNF835, PCLAF, NFIB, SLC25A45, ANKH, DNPH1, ARFIP2, INHBE, PNRC1, DNASE2, CEP15, GOLT1A, DEK, PRP4K, PRRC2C, PPP2R5A, MREG,
ZNF287, P4HB, TESC, SSR2, TRIP12, HAL, DCDC2, TMEM33, MRPL9, VPS51, CACYBP, ELF5, ZMAT3, FUZ, RRAGB, PTGDS, POU4F1, SPOCK3, ZC4H2, TNFAIP8, DENND1C, CD151, ZNF544, NFIX, ITPRID2,
THUMPD2, MRPS21, CTNNBIP1, NUP98, ALKBH3, ELOA, MAFK, CSTF2T, ERMP1, KRT23, DICER1, FRYL, IGF1R, EXOC1, ACTN1, NEK2, U2SURP, FZR1, EGLN2, KCTD8, EXOC2, USP6NL, F11R, ING4, PRR36,
BPTF, SEL1L, PTPRG, RABIF, RLIM, NUDT3, LTK, SEPTIN6, RSRC1, EPHA7, L1CAM, SACK1G, SNAP91, RNF152, P3H4, POLM, QKI, TMEM14B, ZBTB46, PDZK1, SLC34A2, KISS1R, DDAH1, BRPF3, CARS2,
MFAP2, NTNG2, ALPK3, SNX19, KLHL5, NCBP2, OPN3, SUMO2, NAP1L3, SRP14, MSL3B, TM7SF3, ITPR2, TMEM86A, SNURF, PSMA2, CELSR1, ZNF322, AHSG, IER3, NRTN, C1orf116, AMOT, USP42, TNFSF13,
TNRC18, MAP7, LGALS8, ZFHX4, TM9SF2, MAPK14, PDGFRA, HOXA3, SETDB1, CRLF1, KANSL1, CPQ, ZFTA, LTBP3, EPS8L2, CDC42EP4, PLIN3, CHST12, WDR19, STX6, ENO3, ILRUN, SH3BGRL2, B3GNT5, FAM220A,
LDOC1, PRDM5, PMS2, SYN3, FAM111B, CEP170, CPNE7, YWHAG, LRG1, DYRK1A, C1R, SPHK1, THBS1, LYNX1, METRNL, SMIM13, TNS2, CHODL, ITGB1, GSPT2, CDYL, SUMF2, LYPD6, SEPTIN7, KDM2B,
OLFM2, RIPK4, PIKFYVE, IGFBP7, SDF4, SSPN, FAM120C, SEPTIN2, TMEM165, FBXL19, CCNE2, ZBTB41, PIK3C2A, CCDC91, PKHD1, CIRBP, FAAH2, TMEM178A, EHBP1L1, NAP1L4, RNF157, GATD1, RAD51D, PTHLH, TMEM250,
LAMC1, CCDC88C, SRP72, GCNT2, FBXL18, PIGS, PLEKHB1, NID1, SUMO1, PDS5A, ZNF549, PLXNB3, IFIH1, TUG1, P2RY1, SOX2, RRP7A, NUP210, PRMT2, FAM171A2, PLXNB2, GHR, ST14, LMNB2, SLC12A6,
ZNF672, SBK1, RXRB, PARVB, ABCC3, MCM5, OLFML3, FREM2, MAGED1, SON, CNTN3, FSCN1, NAP1L5, IFITM3, FBLN1, RNF144B, NOP10, NALF2, CRYBG1, CUTA, SERPINA5, SKAP2, SERINC2, MARVELD2, OVOL2,
B4GALNT4, COL8A2, ARHGEF7, NTS, GPER1, SOX13, ATAT1, ZNF492, CBLN2, SLC35E2B, SEMA4F, RRAGA, SAP30BP, ARAP2, MSL1, ARL6IP1, MTA1, BMF, ALCAM, SLC38A7, PBX1, CDC16, IPO7, HELZ, PBX2,
DTL, COMT, DOP1B, SMARCA2, FAT1, UFC1, PFDN1, ATP1B1, EXPH5, EFNA2, TOR3A, BTBD2, CP, H2AZ2, ZMYND8, MAP3K21, TMOD3, B4GALT6, GALNT3, SLC27A2, MCM3AP, EPHA3, SIPA1, CCND3, SRCAP,
COA1, EVA1A, ENDOV, PCNX2, ARPP19, TMEM217, PEX6, NIPSNAP2, WDR18, CFB, GATA3, ZBTB37, TICAM1, RAPGEF5, SYNGR2, PIGM, ELOVL2, GSTT1, FBN1, BGN, ARHGAP10, GJD3, PKN1, OR2I1, KLF13,
GATD3, UGT2B4, LIMD2, RTN4RL2, PRAP1, GNB1, TET3, PELI2, REST, VGLL3, RAB3D, PCDHGB4, CAPN1, GRAMD2A, MBOAT1, LCMT2, HIPK3, PCGF2, C11orf58, MARVELD3, SLC39A10, KANK2, PRRG1, CXCL5, MXD4,
SOD2, SUN2, MYO10, ANO2, SERPINB6, HHAT, SLC35B2, RPS13, SETMAR, ZFR, KLC3, MSANTD4, PLIN4, ANGPTL8, ARHGEF5, MLXIPL, LYPD1, SBNO1, TOMM40L, ABCC6, APOE, WNT9B, ZFPM1, PAH, ZNF658,
TMEM278, CNKSR1, LPGAT1, CENPC, EIF2AK1, NUP153, HNF1B, METTL24, WNK1, TMEM139, SH3RF3, MATCAP2, CYB561, MAGEA3, DYNLT3, CANT1, PLD3, KHDRBS2, FRRS1L, RHOBTB3, CXCL8, MGST3, CD74, CKAP5, ACD,
LIPE, ASXL3, ARID5B, ALDH4A1, OCIAD1, EIF3B, SERPINF1, MYO5C, SULT1A1, GSTT2B, GLYAT, UBE2E3, SHC1, SRP9, RO60, ENAH, CD24, TNFRSF14, SLC35F2, IPO9, FLRT2, E2F7, FKBP10, ZNF703, KLHL9,
DENND2B, TLE5, WIPF2, KCNJ5, RNASEH2C, GPR160, MYEF2, HMCN1, IL10RB, TRPM7, NID2, PRELID3B, EVC2, FGL1, ADNP, EFNB2, HOXA10, ACTMAP, AKIP1, IFNGR2, ZSCAN16, RASSF7, STK39, CUL4A, DCTN5,
ZNF793, PAICS, HRNR, DENND4B, GGA2, TAGLN2, NFYA, RHBDF2, VIL1, ZBTB7B, RPL27A, RCN1, SDCCAG8, WWTR1, PGAP4, TP53BP2, MPP3, ARHGEF10, TUSC3, BTN3A3, PEA15, VPS52, OSBPL1A, RAMACL, CADPS,
AGPAT3, TMSB4X, METTL9, SSU72, CTDSPL2, SORT1, HS6ST1, MCTP1, C14orf132, ARHGEF12, POLR1F, NAXD, ZNF554, MFSD11, YWHAH, CASP4, NRGN, UAP1, COX19, LRIG1, OXLD1, MOB3A, UPRT, CAMSAP2, NFATC1,
SPIN2B, FAM174C, WDR26, HMGN4, ABAT, GTF2I, COL18A1, TAF7, DDAH2, FKBP3, ZNF701, PTPRS, DDX17, MAD1L1, COBLL1, KAT7, GDF15, PLEKHA7, MRPS14, SH3BGRL, IFITM2, GPC4, GPX4, KIF13A, KIAA1586,
CDCA7L, TPBG, KCTD15, RFX6, ZNF316, SLC18B1, PSMG3, ATP7A, ZIC5, PIK3C2B, PHKA1, BUB1B-PAK6, PTP4A1, PLPP6, MBNL2, DCTD, TGFB1, RIGI, UCK2, TGIF2, KRT19, EXT2, SFT2D2, CTDSP2, SKIL,
CRACR2A, HDX, LIMK2, TPM3, PNPO, POTEF, CDC73, BAG6, TIPARP, RASL10B, IMPACT, DNAAF5, KAT5, EFNA5, PRXL2B, ZNF48, ZKSCAN1, GYPC, UBE2E2, SF3B2, SEPHS2, ARHGAP1, PSMB4, CFI, HOOK2,
WIPI2, ZNF667, JRK, FAT3, NHLRC1, CDH6, NAPRT, MPLKIP, HMSD, EPM2AIP1, CXCL1, DDR1, CDK11B, MEF2C, BIRC3, PRKCA, PRNP, ZNF676, GPC6, MICA, H1-10, KCNAB2, FMO5, SPPL3, PRRG4,
ZNF318, ARL6IP5, CYP7B1, GBA1, FRMD8, EREG, C4BPB, SMIM11, RING1, DSEL, CAVIN2, PXDN, LGR5, TP53INP2, IDNK, FOXN3, MCOLN3, MAB21L4, ABCC1, MAGED4B, STK24, TAF10, CTXN1, POLR3GL, TMEM184B,
LUM, CENPU, FRAS1, METAP2, OBSCN, TFAP2A, ONECUT1, LANCL1, CDH12, AMER1, TMEM59L, SF3B1, UTP3, RTKN, GALNT15, DEAF1, SEMA3E, TIMM10B, PLXDC2, RBM15B, GOSR2, ANXA9, MRM2, LAMP2, MRTFB,
SH3BP1, NLGN2, ZNF646, TOP2A, NUAK2, SPIN3, HERPUD2, AGO2, RNF43, KIFC1, ZNF768, SLC25A23, ABHD13, FBF1, ATOH8, GNA12, LOC102724560, TBKBP1, ZNF518B, PEX2, PPFIA1, POT1, FAM8A1, CRACR2B, MMUT,
BRIP1, ZFP28, ENSA, FCGRT, TRPC4, IFNAR1, SMG7, FBLIM1, SUCO, ACVR1, RASA3, ESRP1, CTSZ, EML4, DPEP3, C1orf210, PTK7, LSAMP, POGLUT2, AK3, MCF2L, USP44, ABCF1, PHF2, ZNF711,
UGT3A2, HPS3, SYNE2, CYTH3, KBTBD2, RNF216, DHX32, ECHDC3, SMAD5, CRKL, CDKN2A, PGAM2, NOMO3, RIPK1, NHERF2, ACBD6, CREBBP, TUBD1, CGNL1, BCL9, PLEK2, CDH19, RUMY3, ZNF239, ESPN,
AGPAT1, HDGFL3, ZFP91, HMGA1, TSPYL2, ZNF609, FAM171B, TGFB2, BUB1B, GABPA, APP, ARHGAP23, TNRC6A, SDHC, RALA, THSD7A, NUPR1, CDK6, TOR4A, NCSTN, PPIA, HLA-C, SLC43A3, PDGFA, TOR1AIP2,
UMAD1, TM7SF2, NR1D2, FASTKD4, RFX5, HSPG2, UGT2B7, C4BPA, XKR6, ATP13A3, ZNF135, ARHGAP35, MBNL3, AIF1L, SCAF8, MYORG, IKZF2, TUBB4A, TBC1D1, PLEKHG2, PHLDA1, XXYLT1, PBDC1, LITAF, LAMP1,
BMP1, SPHK2, C6orf132, VPS72, SNAP25, TDG, ZNF747, OGDHL, TRIM67, LYRM1, FAM20B, GPC5, VPS26C, ARHGEF9, RARRES2, FKBP9, ADAM10, GMPS, CERS2, DHX9, PELI1, ABL2, GC, SPTBN2, BZW2,
IFI30, CXCL16, ROBO1, RMI2, OLIG3, TESMIN, PCNX3, RELN, TBL1XR1, CD59, TMEM45B, CPT1A, DPY19L1, C1orf74, RNF130, TP53INP1, TCTN2, PI4KB, HMGN5, MTCH2, PON3, EFTUD2, MOB1B, TFB1M, LEMD2,
GPR161, SSR1, ADAMTS16, DSE, SF1, EEF1A2, SOWAHA, MARK4, SIGIRR, CPPED1, BCL11A, AKAP12, RNF213, DSPP, MAGT1, BAD, SORBS2, KDF1, CDK5RAP3, BTN2A2, PLEKHA6, S100A9, GART, CXCL6, UBA6,
TTYH3, NLRX1, CTTN, BLOC1S5, NPNT, INTS1, RCOR3, NCOA3, TBX15, RAP1GAP, PCDH9, GALNT1, SMPD1, GTF2H1, ARV1, ZDHHC13, ABT1, DDI2, DCTN1, SOX4, SOSTDC1, KBTBD11, ATIC, NCF2, STRADA,
HSPA13, FBN3, PER3, C8G, MPC2, LY6E, DMPK, MTMR12, EFEMP2, HLF, TNFRSF25, RNF8, SPRING1, RFLNA, FJX1, POM121C, CD68, CAVIN1, BCL7A, MARK2, DDIT4L, RHBDD2, MPZL2, ZNF165, MXRA7,
SHPK, PRRX1, LAD1, SLC39A7, IGF2BP3, ATF6, LMCD1, TMEM98, TTYH1, MARF1, ZMIZ2, FBXL17, FBXO21, PIK3IP1, RBP1, FLOT1, CUX2, SLFN5, CLDN1, RANBP17, DOCK8, PDGFD, AVPI1, TNFAIP2, EHD2,
E2F3, MROH6, SHOX2, CD37, YKT6, PGCKA1, ISYNA1, TIMP2, PDZD8, NIPA1, PARP4, TMEM44, DGKZ, FBN2, VEGFC, MTPN, DBNDD2, PHLDA2, NRIP1, ZKSCAN2, AGMO, C1orf198, TAF4B, SNX13, DNAJC10,
FZD2, CCNJL, EXOC7, FOXQ1, CHMP4C, LASP1, LIME1, HKDC1, CTBP2, PTP4A3, PRPS2, QSER1, LRP5, VEGFB, DENR, CTNND2, MELTF, LARGE2, NREP, SOWAHB, FGF12, FAM89B, APH1A, CCNB2, SACK1H,
MYO1E, NFKBIA, RAP2B, PALB2, ATG13, ZNF121, CARHSP1, SLC19A1, TBC1D10B, IL4R, MMACHC, ATG9A, PCNT, VIM, SLC16A2, SLC15A4, HIP1, SUMF1, B2M, MAPK13, MYRF, APOOL, GGCT, RGL2, CHMP2A,
GPANK1, BCL6, NAGLU, HS3ST1, SND1, CEBPA, PIK3R2, MTCL1, AIFM2, GPATCH8, TBC1D22B, MAPKAPK3, ZC3H7A, UBALD2, ERO1A, CDC50B, PJA1, EXOC3, BDH1, FAM20C, AP5B1, RPRD2, IRF2BP2, LTB, WWC3,
OSBPL9, PCDH7, POLR2M, PRDM11, SEPTIN9, NDUFS2

Gene list: GSE151412 2 V 1 SORAFENIB HUMAN
Study: GSE151412
